Organism: Homo sapiens
Source: Harmonizome dataset LINCS L1000 CMAP Signatures of Differentially Expressed Genes for Small Molecules
Set type: small molecule perturbation
Association: gene-small molecule associations by differential expression of gene following small molecule perturbation
Measurement: gene expression by L1000 assay

Increased expression (77):
- DCN (decorin)
- JUNB (JunB proto-oncogene, AP-1 transcription factor subunit)
- MAGEA3 (MAGE family member A3)
- RHOB (ras homolog family member B)
- ATF3 (activating transcription factor 3)
- CXCL2 (C-X-C motif chemokine ligand 2)
- DNAJB1 (DnaJ heat shock protein family (Hsp40) member B1)
- SERPINE1 (serpin family E member 1)
- CRYAB (crystallin alpha B)
- CITED2 (Cbp/p300 interacting transactivator with ED-rich tail 2)
- IGL (immunoglobulin lambda locus)
- IER5 (immediate early response 5)
- OBSL1 (obscurin like cytoskeletal adaptor 1)
- NDRG1 (N-myc downstream regulated 1)
- EPCAM (epithelial cell adhesion molecule)
- EGR2 (early growth response 2)
- TPD52L1 (TPD52 like 1)
- ELF5 (E74 like ETS transcription factor 5)
- CCN1 (cellular communication network factor 1)
- EGFR (epidermal growth factor receptor)
- NR4A2 (nuclear receptor subfamily 4 group A member 2)
- ADM (adrenomedullin)
- SOX4 (SRY-box transcription factor 4)
- 1060P11.3
- DUSP5 (dual specificity phosphatase 5)
- LUM (lumican)
- KLF2 (KLF transcription factor 2)
- H2BC8 (H2B clustered histone 8)
- TF (transferrin)
- MAGEA6 (MAGE family member A6)
- FOLR1 (folate receptor alpha)
- PPP1R15A (protein phosphatase 1 regulatory subunit 15A)
- FOSB (FosB proto-oncogene, AP-1 transcription factor subunit)
- MUC5B (mucin 5B, oligomeric mucus/gel-forming)
- ZFP36 (ZFP36 zinc finger CCCH-type)
- IER2 (immediate early response 2)
- HSPA1A (heat shock protein family A (Hsp70) member 1A)
- DSP (desmoplakin)
- CTTN (cortactin)
- NKX3-1 (NK3 homeobox 1)
- NFKBIA (NFKB inhibitor alpha)
- INA (internexin neuronal intermediate filament protein alpha)
- GADD45B (growth arrest and DNA damage inducible beta)
- KCTD12 (potassium channel tetramerization domain containing 12)
- GSN (gelsolin)
- EGR1 (early growth response 1)
- MAFF (MAF bZIP transcription factor F)
- TOB2 (transducer of ERBB2, 2)
- EGR3 (early growth response 3)
- AZGP1 (alpha-2-glycoprotein 1, zinc-binding)
- BTG2 (BTG anti-proliferation factor 2)
- S100A10 (S100 calcium binding protein A10)
- DDIT4 (DNA damage inducible transcript 4)
- MMP7 (matrix metallopeptidase 7)
- MT1X (metallothionein 1X)
- SRRM2 (serine/arginine repetitive matrix 2)
- DUSP2 (dual specificity phosphatase 2)
- CCL4 (C-C motif chemokine ligand 4)
- NR4A1 (nuclear receptor subfamily 4 group A member 1)
- FZD7 (frizzled class receptor 7)
- CYP27B1 (cytochrome P450 family 27 subfamily B member 1)
- SIK1 (salt inducible kinase 1)
- DNAJB2 (DnaJ heat shock protein family (Hsp40) member B2)
- FOS (Fos proto-oncogene, AP-1 transcription factor subunit)
- JUN (Jun proto-oncogene, AP-1 transcription factor subunit)
- HSPA6 (heat shock protein family A (Hsp70) member 6)
- HBB (hemoglobin subunit beta)
- IGKC (immunoglobulin kappa constant)
- DUSP1 (dual specificity phosphatase 1)
- SOX9 (SRY-box transcription factor 9)
- SERPINA1 (serpin family A member 1)
- PLXNB2 (plexin B2)
- L1CAM (L1 cell adhesion molecule)
- VTCN1 (V-set domain containing T cell activation inhibitor 1)
- SFN (stratifin)
- DDIT3 (DNA damage inducible transcript 3)
- KLF4 (KLF transcription factor 4)

Decreased expression (40):
VCAN TM4SF1 HSPA13 CDH2 AKAP7 NPY DMAC2L GNS CCDC47 CDCA4 TSPAN6 IARS2 GOLGA8B CSGALNACT1 CXCL5 AQP4 CXCL6 TYRP1 TBX3 ANXA3 TCF4 RNASE1 MRPS28 HACD3 SLC7A11
LYPLA1 CRK AREG CD58 RBM3 CTSH ID2 COX11 TSNAX S100P PCMTD2 ADI1 TFPI G3BP2 REV3L

Gene list: BRD-K28296557_Akt inhibitor IV_A549_6.0_h_10.0_um
